Organism: Homo sapiens
Source: Enrichr library L1000 Kinase and GPCR Perturbations
Set type: genes differentially expressed after knockdown, knockout, mutation or overexpression of the named gene
Resource: https://clue.io/

Up-regulated or higher (300):
SLC1A4, HOXB9, PLCE1, ATXN3, HNF4A, PLA2G4C, PEX5L, P2RY6, ADGRE2, USP6, CEP83, HRC, KLF8, KCNQ2, KRT12, GEMIN8, HEXB, EFNA2, MYRF, MAMLD1, IL25, TEX13A, MBD2, TAS2R3, MAP7D3,
TRAF3IP2, TAS2R7, RHCE, SPINT3, LCOR, HCRTR1, PON1, ASIP, ENOX2, FLJ13224, HCG4B, C1QL1, SMIM8, LMCD1, ZNF510, FUT3, FBXW4P1, INSL5, ETV3, SHROOM2, SLC24A1, MZF1, MLLT1, NR4A2, EPHA5,
CDH20, MTAP, ABCC9, ATXN7L1, FETUB, TBX1, RAD50, ZNF350, HMHB1, TDRD12, BACH1, MARCHF3, CLCN4, FEZF2, MYBPC2, FRMPD1, RPS6KA6, ITGB1BP2, SS18, AFDN, GPATCH1, WRNIP1, HES2, IL1A, KANK3,
GPR176, ZNF225, MGAT4C, TAF6L, ARHGAP32, CRX, NTN3, IL36R, SPAM1, SIRT5, ZNF205-AS1, ELP6, NEU2, KCNH6, ZNF135, RIOX2, PAPPA2, DDR1, CR1, SOX14, SIKE1, PLEKHH3, RAP2A, SQOR, HESX1,
KIR3DS1, KLK15, SRF, AIRE, SOS2, MANEA, ASCL2, S1PR5, MAP3K13, BLTP1, EMP2, SPART, ZNF343, MRTFA, BCL2L13, SPIDR, TECTA, ORC3, PAGE4, LMX1B, COG7, SMAP1, PRKG1, KCNK13, ZPR1P1,
APAF1, CYB5R1, ASIC2, MYH15, CNTRL, TAL1, GSC2, GPR75, CFAP44, DDR1-DT, BAIAP3, GPR183, LOC100287590, GPR68, BBX, ZNF556, EPCIP, CD22, ACADL, NELFE, INTS1, DLGAP1, CCS, GRIK3, POLR2J4,
WDR46, RGS14, KISS1, OTOR, KLF4, C5AR2, TCF21, EXO5, HUWE1, OPN1SW, HOXB8, HOXD9, REX1BD, SUPT7L, LOC100170939, SOX4, EHMT1, SKAP2, MIP, PPCDC, CASP5, TYW2, TBC1D30, HMGB3, FGF22,
KLHL12, PCDHA6, PRAMEF11, PITPNM3, ANKRD12, FRAS1, SLC9A7, ZBTB32, GTPBP2, PSEN1, KCNH1, DENND6B, XYLB, INHA, NRDE2, ZNF771, ELP4, KCNMB2, HHLA2, LRRC49, MYO7B, PI4K2A, MED13L, ITGA2, CALCRL,
AFF2, PRB1, AHSA1, CEP295, UPK2, LPAR3, ARMC1, CHRM4, CAPN5, ADAM5, STOML1, TAS2R14, PTPN21, KXD1, XCR1, ZNF440, ZNF549, NDUFA8, NEUROG2, EPB41L4A, XIAP, SPRR3, PCDHGC3, B3GALT1, HCRT,
UBR2, ZBTB7C, RAD51, IDH3G, ILRUN, PSTPIP1, CLSPN, LCN1, MX1, HIVEP1, WIZ, STAM2, MTNR1B, THPO, ITPK1, TRPA1, STX7, GOLGA6A, CLEC4A, NPFF, CDK13, CEP41, TXLNG, SLC25A23, GLE1,
OR2J3, MEAK7, OR7E87P, CXXC4, MASP2, ZNF814, CINP, ATP8B3, MAGEC3, RNF8, TTLL5, COL1A1, ADAMTS6, FGD1, FANCG, BAG6, GPX5, BRSK2, GOT1, CRYBA1, CACNA2D1, CD1C, ADAM22, FAM20B, SPATA6L,
MYO6, SARDH, CYBB, GSTZ1, MBL1P, MYCNOS, ZNF287, DOCK6, PIH1D1, AKAP11, EPHB2, LOC100130354, KCNG2, MAGIX, TTC17, SNAPC3, GK3, H4C7, MLLT10, SEC63, EML2, EID1, MC3R, CNGA3, PXN

Down-regulated or lower (300):
AARS1, ABCB8, ABRAXAS2, ACSF2, ACTG1, ACTR1B, ADAM17, ADAM8, ADAR, ADGRF1, ADPGK, ADRA2C, AKAP8L, ANAPC5, ANKZF1, AP5Z1, APOD, ARFRP1, ASAP3, ASIC1, ASL, ASTE1, ATAD3A, ATF2, ATG9A,
ATXN2L, B2M, B4GALT2, BCAS2, BEAN1, BRD8, BRINP2, BUB1, C11orf58, C13ORF41, C1orf174, C3, CA5A, CAMK2G, CBX8, CCDC28A, CCDC28B, CCDC40, CCL23, CCNT2, CDC123, CDH18, CDR2L, CEACAM21, CENPS,
CFAP70, CFL1, CGRRF1, CHCHD2, CHMP1A, CHRNA6, CLEC2B, CNPY4, COASY, CORO7, CPS1-IT1, CRYGC, CST8, DCAF13, DDOST, DDX19A, DDX23, DECR2, DIO3, DLEC1, DNA2, DNAJB2, DNM1, DOLPP1, DPH2,
DPY19L1, DSC3, DSN1, DVL1, DYNC1LI1, E2F2, EBLN2, EDRF1, EEF1A1, ENTPD7, ERP44, EXOC6B, F12, FABP2, FASTKD2, FBXO9, FEV, FGB, FKBP1B, FOXJ2, FUT5, FZR1, GALK1, GNAS, GNAT3,
GNPAT, GOLGA8G, GPATCH4, GPR31, GPX7, GTF3C2, GTPBP4, H1-6, HCFC1, HECA, HLA-E, HMGB1, HNF1B, HTR6, HYDIN, ICMT, IFI35, IFNA10, IRGC, ITGA10, ITSN2, JADE2, KCNA4, KCNC2, KCNQ4,
KIF15, KIF1A, KLF2, KRT2, KRT38, KYAT1, L1CAM, LARP4B, LINC00328, LINC00474, LMTK2, LOC100294145, LOC729799, MADD, MBD4, MDH1, MEGF8, MGAT1, MLYCD, MMACHC, MMP20, MNMIP1, MRPL19, MTIF2, NAA80,
NAE1, NAGLU, NDUFA9, NDUFAF5, NDUFB3, NELFB, NIPSNAP1, NPPB, NPTN, NUP160, NUP205, OBI1, OPCML, ORC6, OXLD1, PAK2, PASK, PAX9, PDE1C, PDPR, PGK1, PHF10, PHF20L1, PHTF1, PIGC,
PIGQ, PIK3C2A, PIP4K2C, PKM, PKP3, PLEC, PLEKHB2, PLEKHM2, PLLP, PLOD1, PLXNA3, PMS2P3, PNPLA2, PNPLA3, POLG2, POLR2C, POMT1, PON2, PPP4R2, PRIM1, PRKACG, PRORP, PROS1, PRSS2, PSAT1,
PSMD5, PSPN, PTOV1, PUM3, QTRT2, R3HCC1L, RAB1A, RAC3, RAD9A, RCC1L, RGS3, RGS9, RHBG, RNF31, RPL21, RPL23A, RPL24, RPL30, RPL32, RPL34, RPL36A, RPL39, RPL41, RPL7A, RPL9,
RPLP0, RPLP1, RPS10, RPS18, RPS19, RPS20, RPS23, RPS24, RPS4X, RPS7, RPSA, RUSF1, SCG3, SDAD1, SDCBP, SDF4, SDR39U1, SEM1, SEMA6C, SERINC1, SETD5, SEZ6L2, SFRP5, SHOX, SIDT2,
SIRPB1, SLC12A3, SLC22A14, SLC25A14, SLC35F6, SLC5A5, SLC66A1, SMAGP, SNX10, SOX1, SPATA2, SS18L2, STAT4, STK11, STUB1, TAF4, TARBP2, THOC7, TKFC, TLE1, TLE4, TM9SF3, TMEM109, TMEM115, TMEM168,
TMEM97, TMPO, TMPRSS5, TOP3A, TRAF3, TRAFD1, TTC31, TTF1, TUBA4A, TUBGCP4, TXNDC9, TYMS, TYRO3, UBA3, UBC, UBIAD1, ULBP2, UNKL, USF2, VOPP1, WDR12, XKR8, ZDHHC18, ZNF197, ZNF428

Gene set: NR1H4 knockdown 96h A375
